# BRD-K84673192

Organism: Homo sapiens
Source: Harmonizome dataset LINCS L1000 CMAP Chemical Perturbation Consensus Signatures
Set type: small molecule perturbation
Association: gene-small molecule associations by differential expression of gene following small molecule perturbation
Measurement: gene expression by L1000 assay

Increased expression (26):
RBM42, CAPNS1, TBCB, COX6B1, FASTK, SREBF1, CAPZB, FABP2, ACTN1, HDHD5, ACTN4, MAP2K6, CNIH3, POLR2I, ROBO3, UQCRC1, PLIN3, SEPTIN9, RGS19, AP1S1, ZNF335, MSL1, PDCD5, PSMA7, ADGRE2,
ARPC1B

Decreased expression (87):
RPS6 RPL6 RPL4 RPL3 RPL24 RPL11 RPL13A RPL18 RPS3 RPL5 RPL22 RPL36AL NACA RPS16 RPS25 RPS8 RPL29 TPT1 TMEM97 RPS29 RPSA RACK1 RPL38 RPL17 CRTAC1
RPL21 HLA-F-AS1 RPS19 PVT1 RPS2 RPL10A RPL14 RPL37 RPL15 RPS3A RPL13 RPL12 SNX29 RPS13 TNFRSF9 NOP53 KDELR2 SVEP1 ZMPSTE24 CEACAM3 RFPL2 CD38 RPL31 FOXN3-AS2 FOXO1
FMOD RPL28 CD8B NUP58 EIF3L SEC11A BTBD18 TMEM183A RPL8 ADAMTS9 DDX18 TTC22 KCNMB3 RPS14 XCL1 RPLP0 IL33R IGF1 RPS27A SP4 SERPINB9 PYHIN1 KLRD1 GSTT1 RPL35A
CXCR3 NEDD4L EIF4A2 RARRES2 OR12D2 SACM1L C7 COL9A2 MT1M RPL23AP32 PABPC1 MSLN
